Gene set: Mycobacterium tuberculosis GC1237 Macrophage 4hr GSE67427
Species: Homo sapiens
Database: Enrichr library RNA-Seq Disease Gene and Drug Signatures from GEO
Study: GSE67427
Set type: genes differentially expressed between conditions of a GEO RNA-seq study
Resource: http://www.ncbi.nlm.nih.gov/geo/

Up-regulated or higher (497):
EMP1, RPL14, MMP9, RPL27, ITGAX, JSRP1, TNFAIP2, RPS15, MYO1G, IDO1, RPL4, UQCRB, MFSD2A, ALDOA, RPS21, BCL2A1, PLEKHO1, PPP1R15A, CXCL8, EMP3, KIAA0040, NDRG1, LILRB3, ETS2, RPL39,
H2AX, NINJ1, IRF1, EFHD2, GUK1, RPS27A, STAT5A, CXCL2, MSC, MMP19, RPL28, CTSK, SQOR, UBB, TRIP10, CFLAR, CFL1, S100A11, NCS1, RPS18, TGM2, RPL26, TPSAB1, HSPA5, CTD-2192J16,
PPBP, PRDX1, PFDN5, ZFP36, BTG2, CTSL, FOSL2, NDUFS5, CCL8, PTGS2, SMIM3, CASP1, MT1H, ANXA1, RPS23, GADD45G, PDGFB, SNX9, SNRPB, PPIF, ATP5F1E, DUSP4, IL1RN, VASP, MT1F,
ATP6V0B, NUCB1, S100A10, CXCL5, MPZL1, SLC2A3, LIF, GREM1, PLA2G7, RCAN1, TNIP3, TRAF1, SNX8, TNFRSF9, RPS29, PTPN2, PPIB, ADAM19, ZBTB17, GRINA, RPS8, GLA, RPL10A, RPS6, G0S2,
EEF1G, METRNL, RHBDF2, IER5, MANF, CEMIP2, ALAS1, RPL30, KCNN4, PXN, C1QA, LIMK2, TNFRSF18, ANPEP, C11orf96, NFKB2, TJP2, ZC3H12A, NDP, PTPN6, CCL3L1, NFKBIA, RAC2, STOM, IL1A,
LILRB2, ADA, MICALL1, FCGR2A, RPL13, SNRNP70, RPS7, MTRNR2L8, MT1G, CLEC4E, RHOG, RPL37, IL2RA, CD86, PPIA, CSTB, PLK3, MT2A, SMS, HLA-F, PNP, VAV1, SLC3A2, MAFF, ANXA2,
TNIP1, TAGLN2, ADORA2A, RPS25, RPL35, ARHGDIA, INHBA, SLC11A1, UPP1, CD40, MMP7, FTL, RPS4X, GLUL, CISH, SLC2A6, ATF4, SLC7A5, HCAR2, PILRA, CHCHD2, WARS1, RPL36, RGCC, TALDO1,
ARF1, RPL10, FNIP2, RGS16, MED15, GADD45B, RPL11, VEGFA, BASP1, BCL3, RGS1, BTG1, RPS5, FAU, AKR1C1, IVNS1ABP, RPL21, RPS16, RPL31, CCL2, GPAT4, DUSP5, RPL5, RNASEK-C17orf49, SLC25A19,
F3, TSC22D1, AQP9, CCL22, IL10RA, SLC7A11, TNFRSF1B, S100A6, TNF, RPL13A, ATF3, PIM1, FGR, MAP2K3, CSF2, LITAF, SRGN, OSM, HLA-A, CDKN1A, IL15RA, RPLP1, RHOC, SNN, DOT1L,
CYP27B1, C1orf122, SLAMF7, RACK1, COX4I1, TFRC, RBM17, PIM3, JUND, RPS19, MAPKAPK2, S100A4, RPL7A, TSPAN33, IL3RA, NPIPB5, TRIM25, RPS11, CXCL1, RPS28, NR4A1, STAT4, TPSB2, BHLHE40, RPL9,
GLIPR2, EDF1, CST3, ICAM1, ANXA5, EIF4A1, PLD3, FLVCR2, RPL12, PKM, GNA15, RPS10, GAPDH, PSMC1, MMP1, RPL38, PALM2AKAP2, RPL29, TOM1, HGS, TAP1, CDK5RAP2, NAMPTP1, SERPINB2, SOCS3,
CCT3, SDC4, ABTB2, RP11-159J3, NPC1, PSMA6, PPARD, MT1E, CXCL3, HLA-E, CCL5, CSRNP1, SAMSN1, FTH1, DBI, CYRIA, RASSF5, USP12, PLAU, MTRNR2L1, PLAUR, GM2A, THBS1, TNFAIP3, CHMP4B,
RHOF, SLCO4A1, RPSA, FAM107B, SPAG9, LSS, CSF3, LGALS3, CD63, GBP2, RPLP2, SBNO2, DPP7, RPL18, TP53INP2, SLAMF1, SPI1, ATP1B3, RGS2, SLC16A10, CD300E, AIF1, MARCO, PDE4B, PSME2,
RPL3, COXFA4L3, DDIT4, RPL18A, AKR1B1, RHBDD2, MAP1LC3A, TIMP1, CREG1, EIF1, FSCN1, ARAP1, CD59, BATF, IL6, NECTIN2, SCARF1, CSF2RA, RPL35A, ARID5A, EIF3CL, LCP2, MVP, RPS3, ADGRE2,
EREG, SEMA6B, CCL4L2, EEF1D, GSTO1, FCER1G, IER3, CCL3, DUSP1, RPS27, ACADVL, TMSB10, CHI3L1, INSIG1, CTB-63M22, RNASE1, TM4SF1, OPTN, RPL36AL, ACTN1, EHD1, MAP4K4, GPR132, BIRC3, CYB5R3,
TNFAIP6, PMP22, ADRM1, PNRC1, RPL41, TUBB6, HLA-C, SOD2, RIPK2, UBA52, DYNLL1, RPL6, MT1X, TPI1, RPS17, TNFRSF14, PSMD8, PDIA3, PSME1, HSPA6, MCL1, RAB13, BAALC, WTAP, TYMP,
RPS24, ETS1, EBI3, RPS20, HNRNPC, LGALS1, CASP4, RASSF4, EIF5A, PTPN1, TCIRG1, FXYD5, MYL6, RPL17, P4HB, CD44, HBEGF, SERPINB9, SH3BP5, GPR183, TPT1, RPL36A, RPLP0, HCK, CKB,
MGAT1, ANTXR2, APOC1, RPL23, CCL7, STX4, ADM, VIM, MIF, S100A9, H3-3B, GRN, GFPT2, CDC37, TXN, RPS2, KDM6B, CCL20, NAMPT, NABP1, MXD1, IL10, RPL19, UQCR11, CEBPB,
CCL4, CYBA, IL4R, COX8A, SLC43A3, LILRB4, SCG5, MFSD12, GRAMD1A, RFTN1, VAC14, PFKFB3, SERPINB1, LPCAT1, MTRNR2L6, PFKP, MT1M, HLA-B, RPS14, CSF1, GK, SMOX, RPS9, SPHK1, JUN,
C1QTNF1, DUSP2, SERF2, UBC, TNFRSF4, TPSD1, RPL8, GADD45GIP1, RPL27A, LILRB1, JUNB, CALM1, RPL32, RPL37A, IL7R, CD274, CCR7, VDR, CD83, OGFRL1, NIPAL4, CCL3L3

Down-regulated or lower (496):
ABCE1, ABHD12, ABHD2, ABI1, ABR, AC010970, ACLY, ACSL1, ACTB, ACTG1, ACTR2, ACTR3, ADAM10, ADAM17, ADAM9, ADAMDEC1, ADAP2, ADCY7, AHNAK, AL513122, ALOX5, AMD1, ANKH, AP1B1, AP1S2,
AP2M1, APLP2, APOE, APP, ARF6, ARHGDIB, ARHGEF40, ARL6IP1, ARL6IP5, ARPC1B, ARPC2, ARPC3, ARPC5, ARRB2, ASAH1, ASAP1, ASPH, ATF5, ATP11A, ATP13A3, ATP2A2, ATP2B1, ATP5F1A, ATP5F1B, ATP6AP2,
ATP6V1A, ATP6V1C1, ATXN1, AZIN1, B2M, BLTP2, BMP2K, BRI3, C1QC, C3, C5AR1, C6orf62, CALHM2, CALM2, CALR, CAMK1, CANX, CAP1, CAPG, CAPRIN1, CAPZA1, CAPZA2, CAPZB, CBX3, CCDC88A,
CCND1, CCT6A, CD14, CD163, CD164, CD36, CD68, CD74, CD81, CD84, CD9, CDC50A, CERS2, CHD4, CLEC5A, CLEC7A, CLIC1, CLIC4, CLINT1, CLTC, CMKLR1, CMPK1, CMTM3, CMTM6, COLGALT1,
CORO1A, CORO1C, COTL1, CRIM1, CRYBG1, CSF2RB, CTNNB1, CTNND1, CTSA, CTSB, CTSD, CTSH, CTSS, CYB561A3, CYBB, CYCS, CYFIP1, CYP1B1, CYP27A1, CYRIB, DAPK1, DAZAP2, DDB1, DDX17, DDX3X,
DDX5, DEK, DENND5A, DMXL2, DNAJC5, DNASE2, DNMT1, DOCK10, DOCK2, DOCK4, DRAM1, DUSP6, DYNC1H1, EFR3A, EHBP1L1, EIF1AX, EIF3A, EIF4G1, EIF4G2, ELL2, ENG, EPB41L3, EPHB2, F13A1, FAM120A,
FCGR3A, FLNA, FMNL3, FN1, FNDC3B, FPR3, FUCA1, G3BP1, GAL3ST4, GALNT1, GANAB, GAS7, GASK1B, GCH1, GCHFR, GCLC, GLG1, GMFB, GNA12, GNAI2, GNB1, GNB4, GNPTAB, GNS, GPNMB,
GPX1, GRB2, GSN, GSR, GTF2I, HEXB, HIPK3, HK3, HLA-DPA1, HLA-DPB1, HLA-DRA, HLA-DRB1, HLA-DRB5, HMGB1, HNMT, HNRNPA1, HNRNPA2B1, HNRNPA3, HNRNPDL, HNRNPH1, HNRNPK, HNRNPR, HNRNPU, HSP90AA1, HSPA8,
HSPH1, HTRA1, ID2, IDH1, IDS, IFI30, IFI6, IFNAR1, IFNGR1, IFNGR2, IGF2R, IPO7, IQGAP1, IRAK1, ITGAV, ITGB1, ITGB2, ITGB5, ITM2B, KCNAB2, KCTD12, KIAA0930, KIF5B, KPNB1, LACC1,
LAIR1, LAMP1, LAMP2, LAPTM4A, LAPTM5, LARP1, LASP1, LGALS9, LGMN, LHFPL2, LIMS1, LIPA, LMNA, LRP1, LTA4H, LTBP2, LYN, LYZ, M6PR, MACF1, MACROH2A1, MAFB, MAP3K2, MAPK1, MARCKS,
MARCKSL1, MAT2A, MATR3, MBD4, MBNL1, ME1, ME2, MERTK, MFSD1, MINK1, MITF, MLEC, MMP14, MMP2, MOB1A, MORF4L1, MPEG1, MPP1, MRC1, MRC2, MS4A7, MSN, MSR1, MT-ATP6, MT-CO1,
MT-CO3, MT-CYB, MT-ND1, MT-ND2, MT-ND3, MT-ND4, MT-ND4L, MT-ND5, MT-ND6, MTDH, MTND1P23, MTND2P28, MTPN, MYC, MYD88, MYH9, MYO1E, MYO1F, MYO5A, MYOF, NAA50, NAGK, NARS1, NBPF19, NCEH1,
NCF1, NCF1C, NCF2, NCKAP1L, NCOA4, NFE2L1, NIN, NOTCH2, NPL, NPTN, NR1H3, NR3C1, NUMB, OLFML2B, OLR1, P2RY11, PABPC1, PAK2, PAPSS1, PDCD6IP, PDXK, PEA15, PEAK1, PGAM1, PGK1,
PID1, PIK3AP1, PIK3CD, PIK3R5, PLEC, PLEK, PLEKHB2, PLEKHO2, PLXDC2, PLXNB2, PLXNC1, PLXND1, POU2F2, PPP1CC, PPP1R9B, PRDX3, PRKDC, PRNP, PRPF8, PRRC2C, PSAP, PSEN1, PTGES3, PTGS1, PTMA,
PTPN11, PTPN12, PTPRC, PTPRJ, PTTG1IP, QKI, RAB10, RAB14, RAB31, RAB5A, RAB5C, RAD21, RAD23B, RAP1A, RAP2B, RAPGEF1, RASA4, RASGEF1B, RASSF2, RB1, RBM3, RBM47, RDH11, RGL1, RHOA,
RIN2, RNF130, RPL9P8, RTN4, S100A8, SAMHD1, SARAF, SCARB2, SCD, SDC2, SDCBP, SEC22B, SEL1L, SELENOP, SELENOT, SEMA3C, SEMA4A, SERBP1, SERINC1, SERP1, SF3B1, SFPQ, SGPL1, SGPP2, SGTB,
SH3BGRL, SH3BGRL3, SH3KBP1, SIRPA, SLC11A2, SLC16A1, SLC16A3, SLC25A24, SLC25A3, SLC25A5, SLC30A1, SLC36A1, SLC37A2, SLC39A8, SLC4A7, SLC6A6, SLCO2B1, SMG1, SNX10, SNX2, SON, SPCS3, SPG21, SPPL2A, SQSTM1,
SRP9, SRSF1, SRSF7, SRXN1, SSH1, SSR1, ST3GAL1, STAB1, STARD7, STAT1, STEAP3, STT3B, SUMO3, SWAP70, SYNCRIP, TAOK3, TBC1D9, TBC1D9B, TDP2, TFEC, TGFBI, TGFBR1, TGFBR2, TGOLN2, TIMP2,
TLN1, TLR2, TM9SF2, TM9SF3, TMBIM6, TMED10, TMED2, TMEM119, TMEM176B, TMSB4X, TNFAIP8, TNS3, TPD52L2, TPM3, TPM4, TPP1, TRAF3, TRAM1, TRIM47, TRIP12, TTYH3, TUBA1A, TUBA1B, TUBA1C, TUBB,
TWF2, TYROBP, UHMK1, UNC93B1, VAMP8, VASH1, VSIG4, WASHC4, WDR11, WIPF1, WNK1, WNT5A, XPO1, YBX1, YWHAB, YWHAG, YWHAH, YWHAZ, ZEB2, ZFP36L1, ZYX
